Silenced gene: SHLD2
Species: Homo sapiens
Database: CM4AI KOLF21J CRISPRi Gene Perturbation Atlas, Harmonizome

Up-regulated genes (210):
CEP104 ARR3 CD5 HTR2A SLC39A4 CCER2 DDX47 CD69 PNLIPRP1 TMEM151A IDS NKX2-5 LCN10 TRIM7 ZNF441 ASIC1 PARP1 FOXI2 RAD21L1 SPMIP9 ZCCHC14 SIGLEC7 GPNMB SGCA THRAP3
ABRA FAM186A PCSK1N PRSS41 COX7B2 CAPS DLX4 OR2L8 ATP1A4 LPP GRM6 UTS2B OR14A16 RASGRF1 GPAT2 CLEC1A SPDYE6 SMIM36 ENTREP1 GNPTG KRT15 RTP3 ITGAM ARL14EPL RPSA2
CCDC92 AVPR1A AWAT1 GPR85 ARHGAP20 STAB1 CIMIP7 INTS8 TFEB EHF CLEC4D DAND5 PRSS57 HCN3 NQO2 SLC25A45 SAMD11 NLGN1 MPL PPP1R3G MC5R CYP1A1 ZAR1L FAM187B MTERF4
CD160 AVEN C8orf89 BDNF KCNA2 LRRIQ4 OR2AT4 RSPH1 PROP1 TYR AVPR1B TEX38 GAS6 VTCN1 NR4A3 AKR7L RB1CC1 CD274 ARMC5 IBTK PCDH8 KRT80 GDPD3 TTC24 NCKAP1
ARF5 CNTF IL23R DTNA RSPH10B2 HAPLN2 SKOR2 GRM2 CPNE9 DCAF12L2 STARD13 ZC4H2 HLA-DQA1 CELF3 SLC39A12 CEP295NL APOL1 PDCD1 SYT12 TMEM88 TAS1R1 NEU4 EVPL PLEKHA8 PGA5
PRDM13 PCDH1 DNASE1L2 SLC8A1 LIME1 RUNX1T1 LOC124903233 RGPD1 TRIM55 PTGS1 ESR2 GPD1 SYT16 PVRIG VAX2 IRX4 TACR1 DENND1B FAM186B STOML3 ASPA PLA2G5 TMPRSS11D PITX3 CLIC3
TMEM229A CCDC134 HPX SYT5 NRAS SPAAR MROH5 SUN3 RNASE6 ZNF558 DNAI7 GADD45G RAX THSD8 SLC10A6 KCNK3 MIP ICAM5 NPBWR1 CFHR4 CRTAM SLC38A8 FOXP2 MR1 PTGER2
LSP1 PCDHAC1 KCNA5 TNNI1 MFN2 LRIT3 SLC22A8 P2RX6 ALOX15 PTGDS FBXO40 NECTIN4 MTIF2 TOPAZ1 PROX2 NUDT18 SPATA31C2 RPS6KA3 SLC51B CFB KAZALD1 CACNG1 TMEM121B BDKRB1 SELENON
CLDN2 PLA1A FAM216B TMEM273 ABO FOXA1 OR1B1 CD22 GABRR1 SMTNL2
